RTKN2
Homo sapiens, Harmonizome dataset CM4AI KOLF21J CRISPRi Gene Perturbation Atlas

rhotekin 2.  (NCBI Entrez Gene Database, 219790)

Set type: gene perturbation
Association: gene-gene perturbation associations by differential expression of gene A following perturbation of gene B
Measurement: gene expression by RNA-seq

Increased expression (215):
LIPH, GUCY2D, TRPV5, ERICH6B, KCNE2, PRAP1, PLA2G4E, ECM1, PCDHB11, GABRR3, RSPH6A, P2RY8, BTLA, CCDC87, CARMIL3, ARMH2, RAPGEF3, CAPS, NPPA, ATOH1, PRDM12, NANOS3, LDHC, GALNT5, CELF3,
PRR22, IL5, GPR22, IGFL3, RXFP2, FBXL8, SLC26A1, TMEM176A, FGL2, CX3CR1, SCNN1G, EDDM3B, NLRP10, GNAT3, MUC22, TRPV6, SPRR1B, C11orf87, GIMAP5, NAA11, LYVE1, PCDHGB3, KRTAP21-1, DCAF4L1, SLC6A2,
ACKR5, TMIGD1, FRG2C, STX11, FIMP1, UGT1A10, WNT16, FAM228A, GATA2, OR2T8, KIR2DL4, FAM237A, ANKRD42-DT, C8orf90, H3C14, SERTM2, MSANTD5, TBXT, PTH1R, OSTN, OR13H1, ASIC4, TBX22, RAET1E, SIX1,
HLX, AGTR1, VCX2, MYO7B, TXLNB, MAGEB1, PRKCD, COX8C, LRRC71, GSC, CDKN2A, C1QTNF8, MIP, TLR8, TIPE3, CHADL, GAD2, MORC1, PTCRA, CPA4, PCDHGA2, ABCD2, TAT, DNTT, TEKT2,
CHI3L1, DHH, TEX36, PIK3R6, TRPM5, CALHM3, GAL3ST2, FNDC9, CCL24, FCN1, SUPT20HL1, SLC7A4, EFCAB3, CTAGE9, GCM1, ZNF366, SLCO1C1, LHB, CTSE, UBXN10, OR13G1, TSPAN19, GPR150, XRCC4, MGP,
ZNF831, GOLGA8Q, KIAA1755, ASCL2, NPC1L1, OCM, TBX1, CHRDL2, PADI1, FGB, OR14A2, ADRA1B, FATE1, PLA2G12B, NTN1, SAMD7, INCA1, LAMP5, MTERF1, GRID2, SLC35B4, KIAA0408, COPS5, NEK1, ZNHIT6,
C19orf38, DBF4, ALDH1A3, CDK16, POLG, SEPTIN11, GART, DROSHA, PLEKHA3, KLHDC1, PRH2, MIDN, CCNG2, NDUFAF2, MAST1, MCPH1, RAB21, TST, DSC2, SMYD3, DNAJC5, ZCWPW2, SLC66A1, TRNAU1AP, FBXL12,
GJC1, IP6K3, ATP10B, GAGE10, TTL, HTR6, TMEM272, H3C4, TBX10, CCNE1, CA1, MPP3, BEX5, HSPG2, RAB5B, FXYD1, ACTMAP, PARN, ISOC1, LARP1, POC1B-DUSP6, TIMCC, LRRC20, GPRC5B, BEND7,
PIK3CD, HELZ2, SYAP1, MTCL1, TTC7B, DAZAP2, SLC22A4, ADGRL2, LHX8, ZIK1, DPP8, PLAGL1, OR2H2, GPAA1, USP9X

Decreased expression (121):
CYB561D1 RTKN2 SAXO4 CYGB GET1 MESP1 MLXIP RRAS2 ZNF146 ETFBKMT ALDH1A1 RSAD2 TCEA3 EPHB3 CDC20B SIAH3 GPR50 CDCP2 CYP3A43 TNMD IRF4 C1QTNF1 ZC2HC1B ALG10B NUTM2D
ANXA13 CDHR4 CAMK2B FAM151A OSR1 TMEM100 TMEM176B CD300A LOC122526780 NTN5 ADGB TMEM139 HPX RAPSN KLRK1 SACK1A TDRD10 ACOT12 LIN37 GCNT7 ANKRD26 FOXRED1 CNIH1 ADGRG3 MRO
ATPAF2 AQP5 ELOB RPL36 TMEM14C MAK SLC35A4 STIM2 TMEM238 CHST12 TYMS ANGPT4 C2orf72 MICALL1 FAM90A1 DKK2 TNFSF9 SLC8A3 EML1 PDGFB SERPINI1 H3-3B RHOBTB3 DCXR MACROH2A2
UBE2W RPS3A SLC16A8 SNAP47 ACTN4 PPP1R16A ATG101 LRIG3 YWHAH ARL1 ALS2 ABHD17A STOML2 TBP ANAPC16 KIF13B POLI HMBS PHYHIPL RAB30 PPP1R3E ENHO ZNF224 SV2A PUS7L
FNDC3A NRBP2 RGS20 UAP1L1 HNRNPUL2 ZNF768 MTBP COPS3 DNASE2 POP5 SNAPC2 ISG20L2 BCAP29 P3H2 KLHDC8A TRAPPC1 OR56A1 REEP5 PIN1 NFKB2 NFKBIL1
